Organism: Homo sapiens
Source: Enrichr library RNAseq Automatic GEO Signatures Human
Set type: genes differentially expressed between conditions of a GEO RNA-seq study

Up-regulated or higher (250):
DYRK2, KLF4, PPP6R3, ITPR1, GFOD1, TTC19, STRN, POLR1C, NAA15, HSPA8P14, TRPV4, ADISSP, KIAA0513, MGST1, RRS1, SCO1, PEMT, TPK1, G6PC3, ZNF268, SLC16A6, SRC, OTUD4, UBE2E3, TMPO,
XXYLT1, CYBB, GEMIN4, AVL9, FCGR2C, ANKRD13A, ITGAL, SLC16A1, ATP11A, RASAL2, SAR1B, VCAN, TSEN34, LAMTOR3, NMT2, SLK, TAX1BP3, ZNF426, UTP20, FBXL12, BZW2, COX10, DNAJA3, CTNNB1, MTAP,
CCL22, KCNN4, ATP6V1A, MED21, GTF3A, UTP15, UBXN8, HSPA7, TMEM121B, SPATA12, KIAA1191, LST1, CAD, CMTM3, MAP3K11, GOLT1B, TXLNA, TGM2, ACVR1B, FTSJ1, CTB-133G6.1, ABCE1, TBC1D2B, ASGR1, SELENON,
RP11-568K15.1, CD58, GLTP, RP11-466H18.1, LIMD2, RP11-449H3.3, POLR1A, EDEM3, WDFY1, SLC16A3, TSR1, CYB5B, IPO11, PRPS2, MTMR6, STAM2, VCL, AGO4, TTLL4, COLEC12, TMEM267, S100A6, UBTD2, IL17RA, HVCN1,
HEATR1, RAVER1, SERINC5, OSTM1, AFMID, SMYD5, LILRA1, NLRP12, ARHGAP18, GPAT3, ZDHHC20, HIPK2, SEH1L, SMIM11, PRR5-ARHGAP8, ANKRD52, TSSK3, RAB27A, MAPKAPK3, UQCC2, IRAK3, POLR3D, MPP7, CLEC1B, SPOPL,
ACSL4, CD1C, GEMIN5, STARD7, DKC1, CH17-472G23.1, PUS7, ABTB3, MBNL1, TNC, FARSB, CES1, IMPA2, SLC20A1, PDSS1, TMEM97, MTFP1, PPARGC1B, PSKH1, IFRD2, JARID2, MPZL3, MAP3K3, ANXA1, TTPAL,
ROCK1, EXT1, ST3GAL4, CPPED1, NIT2, DDX10, FOSL2, TLR8, FNTB, FAM117B, LYZ, SMARCD3, ABCG1, CREB5, ADGRE5, ALPK1, SLC43A3, TSPAN14, TSN, POLR3G, CTC-454I21.3, MTX3, TSLIG3A, LINC02693, PID1,
PTPRE, SUCLG2, MCCC2, SGK1, CD300LF, PIGW, BZW1, UBE2D4, FAR2, RFFL, SSH3, AQP9, F11R, GFM1, CD1E, KTN1, RABL3, TXLNB, SETD7, GPATCH4, EARS2, HDHD5, SMAP2, OBI1, ZXDA,
CLUH, ST6GAL1, TRIM16, LMTK2, CXXC5, DESI2, RHOQ, PTRH2, CCRL2, TXNDC12, SNRPB2, VWA8, RP3-382I10.7, DDX21, RP11-443P15.2, SPDYA, HINT3, ZFAND3, FBL, RP11-864I4.1, RPS27L, GSAP, JUN, TTC27, ZNF844,
LEPROT, DTL, LTB4R, MYO1F, SYPL1, PRAM1, JAML, RSL1D1, NAA50, P2RX7, FLVCR2, DNAJC5B, URI1, HACD4, SYNGR1, SMCO4, SOX4, NPY4R, SLC35A1, CLEC5A, DOK3, MTHFD1L, CEBPB, PEDS1, SDCBP

Down-regulated or lower (250):
IFT122, RBP1, STRN4, FAM3C, DISP1, SAMD8, LPCAT1, OSTF1, LRRC4, CSF1R, AIF1, DOCK4, SLC40A1, MAEA, CD163, EPC1, GYPC, GDPD1, SCAMP5, FZD5, NBL1, SDC3, SLC11A2, GAL3ST4, ADAP2,
RAB5C, SLC35F6, WDR11, PRDM1, IL10, SBDS, SGTB, PKD2L1, CCDC32, SNX24, VIPAS39, MXD1, FAM13A, SNX1, STARD3, SFMBT2, DUSP11, ARID4A, PIKFYVE, WDFY2, SIPA1L1, MPP1, TM2D2, CXCL2, MCOLN1,
TLE4, FMO4, TMEM79, SLC46A1, GATM, EIF4G3, CHID1, ABL1, CD200R1, ZNF496, MAF, IGF1, UTRN, CAPZB, FRMD4A, PCED1B, CEBPD, RAB2B, DAB2, ATG4C, SLC22A23, CACNA2D3, TCF12, FBXL19, CXCL12,
SGMS1, TOMM20, MS4A4A, ANKS1A, DHRS3, ABTB1, GPR155, ATP8A1, NCF4, MARCHF9, PTPN11, SH3GL1, ENC1, ITGA9, FAM91A1, ATP13A2, ENTR1, PLGLB2, PI4KB, QKI, IL2RA, FBLN5, GAS7, HMOX1, SNX6,
MYO5A, LMTK1, KDM7A, RABGAP1, SLC25A24, CALML4, ERO1B, AP2A2, TNRC18, RAB33A, ZKSCAN4, RNASET2, C3AR1, CXCL3, SLC38A7, COLGALT2, AP2M1, PRNP, CDKN1B, PBRM1, ADORA3, GFRA2, LRATD2, RUNX3, SENP2,
UBE3A, HECTD2, CASKIN2, HAVCR2, GDE1, MILR1, HSD17B14, TBC1D13, SLC9A9, HOMER3, ZSCAN26, BLVRB, SASH1, ABHD12, TPRG1L, SLCO2B1, SNTB2, TPD52L2, ITSN1, ARHGAP8, RHOU, C12orf76, FBLIM1, LYPLA2, DOCK10,
TMEM65, IRF2BPL, DENND11, CLTA, WWP1, SLC37A4, ZMYM2, FUCA1, TRIM47, SLC18B1, SESN1, PITHD1, DNASE2, LACC1, CENPS-CORT, GNPDA1, AP003419.11, SLC45A4, DUSP8P5, IKBKB, CRYBB1, MYO1A, PMP22, PYGL, FNBP1,
GPR160, ST8SIA4, FAM20A, SLC7A8, MGLL, IQGAP2, CYRIA, F2RL3, PPP1R21, SGPL1, MARCKS, RAB9A, TLR4, SECISBP2L, RBMS1, C8orf76, KCTD11, MYO7A, PLEKHA7, LAIR1, PHTF2, MMD, LGMNP1, CBX1, SLC4A7,
ARHGAP6, IDH2, C5AR1, ZSWIM6, PHF1, RGL1, ADRB2, OTUD1, CARD6, CREM, CMKLR1, CREG1, MRO, MBNL2, YWHAH, ZHX2, DMXL2, PALS1, STARD10, MS4A7, UBAC1, C1QC, AP1B1, PPP2CB, ZC3H12D,
BBS5, CYTH2, ELL2, SMURF2, GSDMA, LGMN, PIM2, GTF2F1, WHR1, MAFB, PEAK1, GLMP, TCEAL3, NINJ1, TTYH3, RNF135, TMEM37, RHOBTB1, GAS6, HNMT, KIF5B, APPL2, VAMP4, OLFML2B, GOLIM4

Set: Maf Mafb-Sirnas M-Csf-Derived Macrophages GSE155719 2
Study: GSE155719
